Organism: Homo sapiens
Source: Harmonizome dataset Tahoe Therapeutics Tahoe 100M Perturbation Atlas
Set type: drug perturbation
Association: gene-drug perturbation associations by differential expression of gene following drug perturbation
Measurement: gene expression by RNA-seq

Increased expression (100):
- NRG3 (neuregulin 3)
- FMN1 (formin 1)
- FNDC3B (fibronectin type III domain containing 3B)
- GBE1 (1,4-alpha-glucan branching enzyme 1)
- NAV2 (neuron navigator 2)
- SPAG9 (sperm associated antigen 9)
- MSN (moesin)
- CD44 (CD44 molecule (IN blood group))
- CTNNA1 (catenin alpha 1)
- HSP90AB1 (heat shock protein 90 alpha family class B member 1)
- DCBLD2 (discoidin, CUB and LCCL domain containing 2)
- LAMP2 (lysosome associated membrane protein 2)
- DST (dystonin)
- NAMPT (nicotinamide phosphoribosyltransferase)
- GALNT2 (polypeptide N-acetylgalactosaminyltransferase 2)
- SOD2 (superoxide dismutase 2)
- GOLGB1 (golgin B1)
- HSP90AA1 (heat shock protein 90 alpha family class A member 1)
- NOTCH2 (notch receptor 2)
- TRIO (trio Rho guanine nucleotide exchange factor)
- RAPGEF6 (Rap guanine nucleotide exchange factor 6)
- IGF2BP2 (insulin like growth factor 2 mRNA binding protein 2)
- SIPA1L1 (signal induced proliferation associated 1 like 1)
- HIVEP2 (HIVEP zinc finger 2)
- NEDD4L (NEDD4 like E3 ubiquitin protein ligase)
- IL1RAPL1 (interleukin 1 receptor accessory protein like 1)
- NR3C1 (nuclear receptor subfamily 3 group C member 1)
- ICAM1 (intercellular adhesion molecule 1)
- HSPA8 (heat shock protein family A (Hsp70) member 8)
- LINGO2 (leucine rich repeat and Ig domain containing 2)
- AKAP12 (A-kinase anchoring protein 12)
- AMOTL1 (angiomotin like 1)
- SMG1 (SMG1 nonsense mediated mRNA decay associated PI3K related kinase)
- ATXN1 (ataxin 1)
- NAV1 (neuron navigator 1)
- ELL2 (elongation factor for RNA polymerase II 2)
- ABL2 (ABL proto-oncogene 2, non-receptor tyrosine kinase)
- CLIC4 (CLIC family member 4)
- PPFIBP1 (PPFIB scaffold protein 1)
- FMNL2 (formin like 2)
- AKAP13 (A-kinase anchoring protein 13)
- CHD1 (chromodomain helicase DNA binding protein 1)
- FRMD5 (FERM domain containing 5)
- SPTBN1 (spectrin beta, non-erythrocytic 1)
- BRIP1 (BRCA1 interacting DNA helicase 1)
- ABTB2 (ankyrin repeat and BTB domain containing 2)
- RASAL2 (RAS protein activator like 2)
- ZMIZ1 (zinc finger MIZ-type containing 1)
- KMT2E (lysine methyltransferase 2E (inactive))
- TENM3 (teneurin transmembrane protein 3)
- ZFAND3 (zinc finger AN1-type containing 3)
- CFAP20DC (CFAP20 domain containing)
- ALCAM (activated leukocyte cell adhesion molecule)
- FER (FER tyrosine kinase)
- NPM1 (nucleophosmin 1)
- EMP1 (epithelial membrane protein 1)
- CLIP4 (CAP-Gly domain containing linker protein family member 4)
- EHBP1 (EH domain binding protein 1)
- KYNU (kynureninase)
- MYH9 (myosin heavy chain 9)
- ACTN1 (actinin alpha 1)
- MARK3 (microtubule affinity regulating kinase 3)
- RUNX1 (RUNX family transcription factor 1)
- HUWE1 (HECT, UBA and WWE domain containing E3 ubiquitin protein ligase 1)
- ASCC3 (activating signal cointegrator 1 complex subunit 3)
- SMAD3 (SMAD family member 3)
- MACF1 (microtubule actin crosslinking factor 1)
- SHC4 (SHC adaptor protein 4)
- AKT3 (AKT serine/threonine kinase 3)
- IL6ST (interleukin 6 cytokine family signal transducer)
- TMEM117 (transmembrane protein 117)
- PTPRG (protein tyrosine phosphatase receptor type G)
- EIF4G1 (eukaryotic translation initiation factor 4 gamma 1)
- MED13L (mediator complex subunit 13L)
- ATP13A3 (ATPase 13A3)
- BACE2 (beta-secretase 2)
- CXCL8 (C-X-C motif chemokine ligand 8)
- CEMIP2 (cell migration inducing hyaluronidase 2)
- PTPRM (protein tyrosine phosphatase receptor type M)
- DSCAM (DS cell adhesion molecule)
- MMAB (metabolism of cobalamin associated B)
- CTTN (cortactin)
- NFKB1 (nuclear factor kappa B subunit 1)
- PTK2 (protein tyrosine kinase 2)
- SEC24A (SEC24 homolog A, COPII component)
- KPNA4 (karyopherin subunit alpha 4)
- SVIL (supervillin)
- EEF1A1 (eukaryotic translation elongation factor 1 alpha 1)
- SLC20A1 (solute carrier family 20 member 1)
- KDM7A (lysine demethylase 7A)
- NPC1 (NPC intracellular cholesterol transporter 1)
- PTPN12 (protein tyrosine phosphatase non-receptor type 12)
- MDGA2 (MAM domain containing glycosylphosphatidylinositol anchor 2)
- ARRDC3 (arrestin domain containing 3)
- LHFPL2 (LHFPL tetraspan subfamily member 2)
- IGFN1 (immunoglobulin like and fibronectin type III domain containing 1)
- MMP12 (matrix metallopeptidase 12)
- ANO6 (anoctamin 6)
- ITGB1 (integrin subunit beta 1)
- CYTH3 (cytohesin 3)

Decreased expression (100):
VIM, FN1, NLGN1, GAPDH, PTMA, FTL, RPL35A, TMSB10, RPLP1, IMMP2L, PMEL, ACTG1, IFI6, VDAC1, RPS6, LSAMP, MT2A, RPS3, SERPINE2, RAD51B, SPARC, KPNB1, EIF1, PGK1, RPL37A,
RPL34, ENO1, RPS27A, RPS12, S100A9, RPL23, CADM1, RPS14, RPL36A, CTSD, FRMD4A, RPL31, TPT1, RPLP2, DDX17, RNF213, PRAME, TNNC1, TPI1, HSP90B1, RPS21, RPL11, FHIT, HLA-B, HLA-E,
ZBTB20, IFITM3, CALD1, RPS8, RIGI, RPS29, S100A10, RPS24, SLC25A5, ATP1B3, YWHAB, RPS19, CBX3, RPL36, APOD, MACROD2, RPL38, RPS13, GNAS, POLR2F, CALM1, B2M, RPL30, PTP4A2, RPLP0,
ENO2, TUBB, RPL37, RPS25, ARPC1B, RPL12, HSPB1, RPS11, PNISR, RPL8, GRIK5, TIMP3, RPS16, RPL13A, S100A6, RPL26, RPL19, RPS23, RPL7A, RRBP1, RPL27A, MT1X, RPL9, ZMYND8, CALR

Gene list: AZD-8055_SK-MEL-2
AZD-8055 perturbation in SK-MEL-2 cell line (Tahoe Therapeutics)
